Gene set: PKLR
Species: Homo sapiens
Database: Harmonizome dataset LINCS L1000 CMAP CRISPR Knockout Consensus Signatures
Description: pyruvate kinase, liver and RBC. The protein encoded by this gene is a pyruvate kinase that catalyzes the transphosphorylation of phohsphoenolpyruvate into pyruvate and ATP, which is the rate-limiting step of glycolysis. Defects in this enzyme, due to gene mutations or genetic variations, are the common cause of chronic hereditary nonspherocytic hemolytic anemia (CNSHA or HNSHA). Multiple transcript variants encoding different isoforms have been found for this gene. [provided by RefSeq, Jul 2008] (NCBI Entrez Gene Database, 5313)
Link: https://ncbi.nlm.nih.gov/gene/5313
Set type: gene perturbation
Association: gene-gene associations by differential expression of gene A following perturbation of gene B
Measurement: gene expression by L1000 assay

Increased expression (249):
NXN, TM4SF1, CHAC1, ODC1, IGFBP2, CRYAB, KRT14, PDZK1IP1, MAP4K4, GULP1, CLU, RAI14, MDK, BIN1, LCN2, NVL, LAPTM4B, CD9, APOD, PFKM, DES, SMAD3, PPP1R15A, ACP3, TPM2,
ADAMTS1, LDOC1, GPX1, DEPP1, EEF1A2, SARS1, MLPH, SPRED2, PRUNE2, YBX3, SERPINB6, DEGS1, TFAP2C, YARS1, ATP6V0D1, TRIM16, TUBB2A, KRT13, SELE, EEF1D, PEG10, DEFB1, TACC2, OSBPL10, PDLIM4,
UBE3C, G6PD, KLK5, FIS1, ASNS, AK2, FOSL2, SH3TC1, CXCL14, HMOX1, PTN, EPHA2, P3H2, DACH1, TGM1, FLNA, PUF60, WLS, AQP3, ECM1, SCAND1, TRIB2, PKIG, NDUFS6, BASP1,
CD320, SRPX, AHNAK2, DDX10, OXA1L, ATF4, CUTA, TFPI2, UBA1, NES, ATP5MC2, COPG1, GEM, EGR1, TMOD1, SNF8, PGGHG, FLRT3, ABCF1, FOLR1, THBS4, KRT16, EMX2, KRT15, GDF15,
IFI6, MMP10, KRT81, DDIT3, SLC75A1, NR0B1, PRMT5, DDOST, NSDHL, S100A7, TNNC2, CKM, MEF2C, PGD, ALOX5AP, SVIL, GPD1L, SIK1, PJA1, PPP1R3C, SYNM, SOX9, CYP4B1, SSR4, SLC12A2,
MAGED1, PMEPA1, ACLY, STUB1, DNAJB1, OSR2, PTP4A3, KRT5, BUD23, ATF3, ADIRF, REG1B, AMOTL2, CRCT1, CALML3, CD79B, FGFBP1, H2BC12, FOSL1, PSAP, ZBED2, UPP1, C19orf53, DNAJC7, LYPD1,
FYCO1, MX1, FAM50A, ERGIC3, CX3CL1, GRB7, SNCA, OAZ1, SKIC8, PPIB, LCP1, BAG1, E2F2, GATAD2A, PDGFRL, ECI2, PHLDA2, NEU1, CRIP1, TRIP10, IGFBP6, TMEM131L, TBX3, SRC, AK1,
BTG3, MSRB2, NR4A1, LTB, IER2, RAB5B, TBC1D8, RFXANK, HSPB1, ITGA7, FOXK2, CRABP2, ITGA3, PSMB2, RETREG3, OLFML2A, TBCD, PPL, ALOX15B, LBH, KLK11, IGLL1, LRIG1, XPO7, TEX10,
BPGM, CAPNS1, TNNC1, DENND2B, HSPB8, IMPDH2, ZNF217, CRNN, MYL6B, EIF3G, AOPEP, JCHAIN, PIN4, SPRY4, S100A14, HNRNPA0, CDC42EP3, NDUFS8, APEX1, RIPK4, DAD1, SLC25A37, GPI, CAVIN1, MMRN1,
PSME4, WWC1, SLC25A6, ACKR1, NAV3, BABAM2, SEMA3B, AXL, GLRX5, AKR7A2, SRM, TNS1, TCAP, POLR2L, AP2B1, KAZN, SLC7A11, DLX2, MTA1, MAST4, NDUFB7, SLC47A1, SLC6A8, HSPA1A

Decreased expression (250):
PCNA POSTN PLOD2 HACD3 PHACTR2 GGH RUFY3 TMT1A GCH1 NCK1 CA2 MAP7 SLC26A2 COL3A1 IQGAP2 HMGCS2 GATM SLC39A8 TMEM176B KIF14 PDE8A PRKD3 PLIN2 HS2ST1 SCD
LY75 GLUL SGPP1 RNF13 HSD11B1 TDO2 SDC2 CTSS MAN1A1 SNX5 GBP1 DSE TMED5 SLC38A2 RIDA MT1M SLC38A1 SLC2A10 MS4A4A BTBD3 CLEC7A PLXNC1 ACKR3 TAGLN SERPINF1
MAD2L1 TRIM22 GCA DCPH1 TYMS ADAM28 GNAQ MPZL2 TASOR2 SERP1 TMEM70 SAMSN1 ABHD3 PURA HSD17B2 TMEM176A IRAK3 PLSCR4 LOX FMO3 CP CCL14 ADH1C LYZ EXOC5
SORL1 SCARB2 CD164 RNF128 CHD9 PEG3 TIMM9 CHI3L1 DLG1 CFH PROM1 PLCB4 CCNE2 PAH DACT1 CEP43 ADAMDEC1 PKP2 PLSCR1 RNF138 SMYD2 SRI SUB1 LYN SLC31A2
GPR37 SCAMP1 FAM169A NCOA3 CCNA2 MAN2A1 TMPO ARG1 KPNA3 TFDP1 ZNF107 AKR1C3 TMEM126B PTBP3 DCK DPYD ST3GAL6 PSD3 AOX1 IMPA1 DUT ACYP2 EML4 RNF130 LEPR
GALNT12 HSD17B6 CPB2 NPM3 SKP2 SYNJ2 CPE ADH1A SERPINA1 SLC4A4 GCK ZMYND11 HTATIP2 CXCL12 RARRES1 INSR CDO1 EPS15 MARCKS SCD5 ABAT RARRES2 FABP1 CCNG1 KRT23
CD302 FNDC3B GALNT3 EPCAM MMP12 SEC24D PRELID3B SMAD4 CFHR2 TIA1 GNA13 SQLE DHFR ECHDC1 IPO5 EIF5 NDRG2 SNX10 IFNGR1 PGCKA1 SLC39A14 P2RY13 HSDL2 GINS1 SPARC
ATAD2 MSH2 PCK1 HNRNPA3 REV3L DENND1B CYP2E1 ALOX5 F3 EIF4G1 CD163 SLC19A2 CDS1 MPC1 CD14 FADS1 WIPF1 ENPP4 ZNF91 CD46 PTGER3 IGSF6 ZBTB1 ZWILCH MDFIC
CCR1 PCDH17 TTK PCLAF SNX7 GREM1 CMAHP NPL TXNIP PALS1 CPT1A DIO1 CADPS2 FPR1 ANKRD46 CAND1 SLC6A1 LMAN1 MT1F TFRC TMEM230 FBXL5 BAG2 SEC62 LMBRD1
TJP1 AUH APIP ARPC5 FGL2 EHF HSPA2 SRSF1 DERA PWP1 STX7 FMR1 CPVL SLBP MACIR LXN INSIG1 RPS6KA5 SOD2 S100P MRPL36 ERGIC2 RPRD1A ETNPPL LECT2
